Gene set: CPC005 A375 6H-quinacrine dihydrochloride dihydrate-10.0
Species: Homo sapiens
Database: Enrichr library LINCS L1000 Chem Pert
Set type: genes differentially expressed after treatment with a drug or compound
Resource: https://clue.io/

Up-regulated or higher (150):
ABHD2, ABR, ACAA2, ADARB1, ADCK2, ADD3, AKIRIN2-AS1, AKR1A1, ARHGAP19, ASAP2, ATP2A3, ATP6V0A2, BNIP3, BTF3P11, C2CD2L, CHAC1, CHRNA4, COL4A3, COLGALT2, COPZ1, CREBL2, DCAF11, DECR2, DNMT1, DOCK6,
DPF2, DPYD, DSG2, DTL, DTNB, DUSP26, EBNA1BP2, ELK4, EPS8L2, ERBIN, EZR, FETUB, GAPDH, GM2A, GNL3L, HACL2, HMBS, HMGA2, HSPA1L, HUNK, HUS1, HUWE1, IBTK, IFNGR1, IGFALS,
IGHM, IMPG1, INTS9, IPO7, ITPK1, IVD, KAT6B, KCNQ2, KDM4A, KERA, KIF22, KLHL22, KLHL26, KLK8, KNL1, KRT4, KRT5, LAMA1, LAMC3, LCK, LSM14A, MAP2K2, MAP7D1, MARS1, MCTP1,
MEIS3P1, MPP3, MT1G, MTCL1, MTMR7, NBR1, NCR1, NCR3, NEU2, NOS2, NOTCH2, NOX1, NPAS1, NPAS2, NPEPL1, NPRL3, NR0B2, NR4A2, NRG1, NRIP3, NUDT21, OLFML2B, PATJ, PCNA, PGAM1,
PIH1D1, PKLR, PLP1, POLR2I, PPFIBP2, PPIA, PPP1R13L, PPP1R14B, PRDX3, PRPF18, PRX, PSMB1, PSMB5, PTMA, PTPN21, RAB5C, RB1, REEP4, RFC5, RGS9, RPA1, RPS6KB1, RREB1, SEC63, SERPINB13,
SOS2, SPDL1, TAF6, TAFAZZIN, TALDO1, TANC2, TANK, TBC1D1, TCF3, TGM2, TM9SF1, TOX4, TXNRD1, UBR7, WASHC3, WFDC8, WSB1, YRDC, ZBTB24, ZKSCAN4, ZKSCAN5, ZNF335, ZWILCH, ZWINT, ZXDC

Down-regulated or lower (124):
- PRKAR1B (protein kinase cAMP-dependent type I regulatory subunit beta)
- CASKIN2 (CASK interacting protein 2)
- DHX34 (DExH-box helicase 34)
- GNA15 (G protein subunit alpha 15)
- TMCO1 (transmembrane and coiled-coil domains 1)
- ATP4A (ATPase H+/K+ transporting subunit alpha)
- APEH (acylaminoacyl-peptide hydrolase)
- FANCI (FA complementation group I)
- CRB1 (crumbs cell polarity complex component 1)
- IPO13 (importin 13)
- HTRA2 (HtrA serine peptidase 2)
- ABCC8 (ATP binding cassette subfamily C member 8)
- BBX (BBX high mobility group box domain containing)
- CNTLN (centlein)
- MYRF (myelin regulatory factor)
- NTRK2 (neurotrophic receptor tyrosine kinase 2)
- LRRC15 (leucine rich repeat containing 15)
- SGCB (sarcoglycan beta)
- CCNL2 (cyclin L2)
- CCN2 (cellular communication network factor 2)
- CHRD (chordin)
- METRN (meteorin, glial cell differentiation regulator)
- ASAP3 (ArfGAP with SH3 domain, ankyrin repeat and PH domain 3)
- SATB1 (SATB homeobox 1)
- ARRB2 (arrestin beta 2)
- CCDC33 (coiled-coil domain containing 33)
- BTG3 (BTG anti-proliferation factor 3)
- GAPDH (glyceraldehyde-3-phosphate dehydrogenase)
- GPLD1 (glycosylphosphatidylinositol specific phospholipase D1)
- CPS1-IT1 (CPS1 intronic transcript 1)
- ARFRP1 (ARF related protein 1)
- MTERF3 (mitochondrial transcription termination factor 3)
- CHIC2 (cysteine rich hydrophobic domain 2)
- PSMB1 (proteasome 20S subunit beta 1)
- ARHGEF7 (Rho guanine nucleotide exchange factor 7)
- CALM1 (calmodulin 1)
- CACNA1I (calcium voltage-gated channel subunit alpha1 I)
- DNAAF2 (dynein axonemal assembly factor 2)
- CYP2A7 (cytochrome P450 family 2 subfamily A member 7)
- HFE (homeostatic iron regulator)
- CLCN4 (Cl-/H+ antiporter 4)
- ABCD1 (ATP binding cassette subfamily D member 1)
- CENPM (centromere protein M)
- CPS1 (carbamoyl-phosphate synthase 1)
- ATRX (ATRX chromatin remodeler)
- CREBBP (CREB binding lysine acetyltransferase)
- BLOC1S1 (biogenesis of lysosomal organelles complex 1 subunit 1)
- AP3S2 (adaptor related protein complex 3 subunit sigma 2)
- CISD1 (CDGSH iron sulfur domain 1)
- TBXA2R (thromboxane A2 receptor)
- ADH5 (alcohol dehydrogenase 5 (class III), chi polypeptide)
- CD6 (CD6 molecule)
- ATXN7L1 (ataxin 7 like 1)
- EDNRB (endothelin receptor type B)
- DYNC2LI1 (dynein cytoplasmic 2 light intermediate chain 1)
- ABLIM1 (actin binding LIM protein 1)
- PRKAR1A (protein kinase cAMP-dependent type I regulatory subunit alpha)
- ZSCAN12 (zinc finger and SCAN domain containing 12)
- HLA-DPA1 (major histocompatibility complex, class II, DP alpha 1)
- AMBN (ameloblastin)
- CRYBB2P1 (crystallin beta B2 pseudogene 1)
- NR2C2 (nuclear receptor subfamily 2 group C member 2)
- HLA-B (major histocompatibility complex, class I, B)
- LYRM9 (LYR motif containing 9)
- ARID5B (AT-rich interaction domain 5B)
- ANGPTL2 (angiopoietin like 2)
- FMO2 (flavin containing dimethylaniline monoxygenase 2)
- CDADC1 (cytidine and dCMP deaminase domain containing 1)
- HDGFL3 (HDGF like 3)
- CA14 (carbonic anhydrase 14)
- CSGALNACT2 (chondroitin sulfate N-acetylgalactosaminyltransferase 2)
- GOLGA2 (golgin A2)
- ESR1 (estrogen receptor 1)
- HADHB (hydroxyacyl-CoA dehydrogenase trifunctional multienzyme complex subunit beta)
- AP2S1 (adaptor related protein complex 2 subunit sigma 1)
- HTR3A (5-hydroxytryptamine receptor 3A)
- NR2E1 (nuclear receptor subfamily 2 group E member 1)
- CCDC85C (coiled-coil domain containing 85C)
- AZI2 (5-azacytidine induced 2)
- BID (BH3 interacting domain death agonist)
- ZNF586 (zinc finger protein 586)
- EPAS1 (endothelial PAS domain protein 1)
- EDEM3 (ER degradation enhancing alpha-mannosidase like protein 3)
- C2orf72 (chromosome 2 open reading frame 72)
- HESX1 (HESX homeobox 1)
- RAB11FIP2 (RAB11 family interacting protein 2)
- ARHGAP25 (Rho GTPase activating protein 25)
- CACNB1 (calcium voltage-gated channel auxiliary subunit beta 1)
- HSD17B12 (hydroxysteroid 17-beta dehydrogenase 12)
- CANX (calnexin)
- PSMD9 (proteasome 26S subunit, non-ATPase 9)
- CCDC40 (coiled-coil domain 40 molecular ruler complex subunit)
- NR1I2 (nuclear receptor subfamily 1 group I member 2)
- PSPH (phosphoserine phosphatase)
- CSH1 (chorionic somatomammotropin hormone 1)
- CCND3 (cyclin D3)
- CDHR1 (cadherin related family member 1)
- SMNDC1 (survival motor neuron domain containing 1)
- WASF3 (WASP family member 3)
- CLN3 (CLN3 lysosomal/endosomal transmembrane protein, battenin)
- NPEPL1 (aminopeptidase like 1)
- ATP6V0E2 (ATPase H+ transporting V0 subunit e2)
- HTT (huntingtin)
- DAZAP1 (DAZ associated protein 1)
- DEPDC5 (DEP domain containing 5, GATOR1 subcomplex subunit)
- ATP6V1C1 (ATPase H+ transporting V1 subunit C1)
- ERGIC3 (ERGIC and golgi 3)
- CASP10 (caspase 10)
- NMT1 (N-myristoyltransferase 1)
- FXYD5 (FXYD domain containing ion transport regulator 5)
- ANKRD10 (ankyrin repeat domain 10)
- DLK2 (delta like non-canonical Notch ligand 2)
- COL1A1 (collagen type I alpha 1 chain)
- BCR (BCR activator of RhoGEF and GTPase)
- ARL4D (ARF like GTPase 4D)
- CX3CR1 (C-X3-C motif chemokine receptor 1)
- CLCA2 (chloride channel accessory 2)
- BABAM2 (BRISC and BRCA1 A complex member 2)
- FAM114A2 (family with sequence similarity 114 member A2)
- COL4A5 (collagen type IV alpha 5 chain)
- PPAT (phosphoribosyl pyrophosphate amidotransferase)
- FBXW12 (F-box and WD repeat domain containing 12)
- CREBZF (CREB/ATF bZIP transcription factor)
- ABCA1 (ATP binding cassette subfamily A member 1)
